MCF7 SIRTINOL 1ΜM 24H
Homo sapiens, Enrichr library Sciplex Drug Perturbation Signatures 2025

Set type: genes differentially expressed after treatment with a drug or compound
Resource: https://jaspar.elixir.no/

Up-regulated or higher (498):
PPP1CA, PITPNC1, RAB3D, AHCYL2, SMIM44, PTPRF, KPNA6, CHST15, RPL27A, RABGAP1L, DCP1A, FXYD3, BRIP1, RPS8, KIAA1217, ECE1, SMG6, ERBB3, NDUFA12, KIF16B, CASZ1, DLG5, SVIL, SIL1, ZNF718,
CKAP4, ENSA, FRS2, PRPF40A, HDAC5, PROC, BASP1, MAGED1, PIGU, AGPAT3, SOS2, DIAPH2, SERPINA3, ACTG1, SRGAP1, TXNRD1, COPE, GNAS, USP48, OXR1, MORF4L1, UGGT2, SF3B3, DDAH1, ATP9A,
DNPEP, KMT5B, CTNND1, TMEM150C, TRIM37, FOXO1, ZNF169, TNFRSF10B, CADM1, DBNDD1, TIAM1, H6PD, TSC22D2, ADCY1, TUBB, RPS17, NEDD9, SPNS1, BCL2L1, ANO10, CSNK1A1, KDM5B, GOLGB1, THOC2, SLC25A25,
RPL30, ADIPOR2, PTPRG, TPR, ATP1B1, SDC4, APOLD1, TLE3, PIP4K2A, ATXN7, PLEKHA6, CLIC4, MIPEP, SPINT2, YWHAB, HYOU1, BRD4, DHX33, KANTR, DDOST, ATXN3, PRKCSH, CXXC5, SLC39A6, QSER1,
REST, DIAPH1, BRD1, SET, JUND, GLRA3, EP300, NECAB1, RMND5B, OCLN, FGF12, LSR, DMWD, TET3, B4GALT1, CEP350, ANK3, HLA-E, RPS2, RHOBTB3, CNOT1, DHCR7, BMP7, FAF2, KLHL8,
RPL15, ZNF721, HMCN1, DDX24, TCF20, RAD21, LHFPL2, DAND5, SPTSSB, SPDEF, ESYT2, ERN1, LRSAM1, CHD4, GPATCH2, KAZN, SUCLG2, EGR3, ITGB5, TLN2, AOPEP, LAPTM4B, ZNF644, EMP2, JUP,
CST3, MAN2A1, MACC1, SYTL2, JMY, CDPF1, MAP3K1, ATP2B1, MED13, ITGA2, NPDC1, MAVS, TPM4, S100A10, TP53, WIPI1, RAB31, SERINC5, GSN, TOR1AIP2, GRINA, FAF1, TNRC18, ERRFI1, STXBP5,
RSL24D1, MICU2, SON, ZFP64, PHF20L1, MTDH, PDXK, TRPS1, SCAF11, TNRC6B, LMBR1, EWSR1, PABPC1, GTF2IRD1, PUM2, PRSS8, UBE2G1, SLC37A1, LY6E, TAF2, VCL, HNRNPL, BAZ2B, HSP90AB1, EXD3,
SLC39A10, ABHD2, RPS20, LATS2, IGFBP5, TAPBP, APOD, CDV3, RPLP1, RPS27, PDLIM5, SECISBP2, ARTN, PKN2, CPSF2, TUBGCP2, RPS6KA3, SGMS1, FOXP1, ZNF609, CAPN9, SLC38A1, PDE8A, ELP2, MYH9,
TMBIM6, NRIP1, EVL, TASOR, WDR75, ZFC3H1, KMT2C, DEK, SH3D19, SP3, SPPL2A, YWHAE, NPM1, CLDN3, CREB1, SCMH1, ARPP19, RET, RPS12, DCBLD2, NFE2L2, POGZ, MDM4, COA1, SF3B1,
EIF4EBP2, RAB10, HIF1A, GLG1, RBM6, NRCAM, FAM174B, IRF2BP2, TFF1, YWHAZ, CBFA2T3, PAWR, GRID1, RHPN2, CEMIP2, ATP6V1H, PTPRA, SPTLC2, PCYOX1, LITAF, RPS6KA5, ERGIC2, RBMX, CHD8, RPL37A,
BABAM2, TMSB4X, TPX2, NAP1L1, TMEM64, PDIA4, ELAPOR1, FAM133B, TPD52, CABLES1, ABTB2, FBXW11, OLA1, SYNE2, NUFIP2, RPL19, ZFP36L1, VPS45, CLINT1, GNAQ, PGR, RERG, ATRX, MYBL2, TRIO,
RPAP2, SIN3A, FNIP1, ADAM17, LPIN2, FTH1, FZR1, TMEM205, EDF1, EZR, HSP90B1, PCLO, MRPL13, MARVELD2, ARL15, RSRC1, SLC1A5, CSRP1, TXNIP, SYNRG, ARHGAP5, KLHDC10, MAPKAPK2, PARD6B, ITGB1,
EMB, CLSTN1, SMARCC1, NR1D2, CNBP, DGKH, SLC44A1, NHSL1, SLC30A5, RSPH3, TUFT1, PRRC1, MUC16, ZNF217, RABGAP1, AAGAB, PPP1CB, SLC7A2, TACC1, OCIAD1, PTPN14, RAD23B, EXT1, LPGAT1, CTPS2,
SOX4, MYO9A, RPL10A, PTBP3, AUTS2, APPBP2, SMG1, SLC38A9, LOC102724023, RPL29, COP1, QRICH1, NADK, GNGT1, PARP4, PPP6C, MIPOL1, ADGRG6, ZER1, CDK12, THRB, MAL2, AIF1L, MAP4, ACTN4,
ZHX2, PCED1B, MGAT4A, VPS72, CTBP2, RPL18, STAT3, PATJ, HSPB1, BCAS1, METRN, RPS13, RPS28, SPATA17, IARS1, RPS11, NBAS, ACSL3, CSAD, STAU1, NBR1, ATRNL1, PRICKLE2, MBD5, VMP1,
AGAP1, FOCAD, EMC8, MBNL1, XIAP, SRFBP1, FBXL17, PRAG1, RPS5, SATB2, GTF3A, TJP1, EPHA4, GABPB2, UBE2H, SDK1, ARSD, SPTLC1, HUWE1, DSTYK, GPC6, TAF1, IDH2, MYO10, RPS24,
DOK7, PTTG1IP, GPAA1, TCF7L2, NIPAL1, MSL2, RPL31, EFL1, MUSK, CCT5, DBT, CDC42BPA, FMN1, NHP2, RPS4X, KDELR1, PARD3B, PIP5K1A, DSTN, IREB2, COL4A5, CALM1, EGR1, ARSG, STK24,
ZFAND6, NT5DC3, PAN3, BLTP1, ZFP36L2, YIPF5, PPIP5K2, ASH1L, CYP20A1, LRP1B, AGTPBP1, RPS23, DSPP, RPL11, ZNF280D, PUM1, CSDE1, PRRC2C, RPL13A, MBTPS1, SULF2, NRP1, ACER3, HP1BP3, FLNB,
PODXL, ST6GALNAC2, RPS3, TLK2, TAF4, RRM1, NCAM2, PPP6R3, SPRED2, DSCAM, CAMSAP2, AHNAK, KPNA4, FAM13B, SOD1, PFN1, FOS, SCD, ZNF800, AVL9, ATP1A4, PTPRK, CELSR2

Down-regulated or lower (500):
ABCA5 ABCC5 ABI2 ABR ACOT7 ACTN1 ADAR ADCY9 AGAP3 AGO3 AK1 AKAP10 ANKFY1 ANKRD28 ANKS1B ANP32A AP1G1 AP4S1 ARFGEF3 ARHGAP11B ARHGAP32 ARHGEF28 ARHGEF3 ARIH1 ARMH3
ARPC3 ASF1B ASTN2 ATAD2 ATF5 ATF7IP2 ATP5MF ATP6AP1 ATP6V0E1 ATP6V1A ATXN7L1 B3GALNT2 BAG3 BCAS3 BCAS4 BICDL1 BIRC6 BLVRB BMPR1A BMPR1B BRCA2 BRWD1 BTBD2 BTRC C2CD3
CA4 CAB39 CABIN1 CADPS2 CAMK1D CANX CAPN1 CAPN7 CAPZA1 CBFA2T2 CBX5 CCDC14 CCDC47 CCND1 CCSER1 CCT6A CD276 CD63 CD81 CDK13 CDK19 CDK4 CDK6 CDK8 CDR2
CELSR1 CENPP CFAP44 CGGBP1 CHFR CLASP1 CLCN6 CLDN7 CLIC1 CLSTN2 CLTA CMIP COMMD10 COPS6 CORO1B COX6C CPT1A CREBBP CROCC CSGALNACT2 CSNK2A2 CSTPP1 CTNND2 CTSD CUEDC1
CUL3 CUL5 CUX1 CYRIB DCAF10 DCAF5 DCAF7 DCDC2 DCPH1 DDHD1 DEGS2 DENND1A DENND4C DHX15 DICER1 DIDO1 DIP2A DIP2B DIP2C DLGAP3 DNAJC1 DNAJC5 DNASE1L1 DNM2 DNMT1
DPM2 DPP3 DPP7 DPP8 DRC8 DTNA DYNC1H1 EEF2 EIF4G3 ELP4 EPC1 EPS15L1 ERBB4 ERI3 ESR1 EXOC2 EXOC6 FANCM FARS2 FBH1 FBXO11 FGD4 FGF13 FLNA FNBP1
FTSJ3 FUT8 G3BP1 G3BP2 GALK2 GAN GAPDH GATA3 GATAD2B GIGYF2 GLCCI1 GNA14 GNPDA1 GOLGA4 GON4L GPATCH8 GPHN GPSM2 GRHL2 GSE1 GTF2F2 GTF2I H3-3B HACD2 HDAC2
HEATR1 HERC4 HNRNPA2B1 HNRNPU HS6ST3 HSBP1 HSDL2 HSP90AA1 HSPA8 IFI27 IFI6 IGF1R IGF2R INTS2 INTS4 IRAK1 ITGA3 ITPKC ITSN1 JARID2 JPT1 KANSL1 KDELR2 KDM4C KIAA1671
KMT2A KPNA2 KRT18 KRT19 KRT8 KTN1 LAMA5 LARP4 LARP4B LATS1 LDLRAD3 LGALS3 LIN52 LLGL2 LMTK2 LOC112694756 LRRC58 LSM14A LUZP1 LYN LYPLA1 MACF1 MACROD2 MAML3 MAN1A1
MAN1A2 MAP2K2 MAP3K20 MAP3K3 MAP4K4 MAP4K5 MAP7 MAPK1IP1L MAPK3 MAPK8 MARK2 MARK3 MASTL MAU2 MBD4 MBTD1 MDGA2 MDN1 MED13L MICAL3 MIS18BP1 MKI67 MLLT10 MON2 MPP2
MROH1 MRPS25 MSI2 MYCBP2 MYO5C MYOF MZT2A NAA35 NACC1 NAV1 NCAPD3 NCOA1 NCOA2 NCOA3 NCOA6 NDC1 NDUFV3 NEO1 NHERF1 NKTR NOL11 NPC2 NPLOC4 NR6A1 NRF1
NRG3 NSMCE2 NT5C2 NUMB NUP160 NUP210 ORC3 ORC4 OSBPL2 P4HB PACS1 PAPSS2 PARD3 PAXIP1 PCBP3 PCDHB16 PCNT PCSK6 PDCD5 PDPR PDSS2 PEAK1 PEBP1 PFDN4 PGCKA1
PHACTR2 PHB2 PHF14 PHYKPL PICALM PIK3R1 PITRM1 PKIB PKM PLCB1 PLEKHA7 PPA2 PPFIBP1 PPIB PPM1A PPM1E PPP1R10 PPP1R12B PPP2R2D PPP2R5E PPP3CA PPP6R2 PRDX5 PRKCA PRKCE
PRKD1 PRKDC PRKG1 PROSER2 PRPF6 PRPF8 PRR14L PRRC2B PRSS23 PSMA3 PSMA5 PSMB5 PSMC5 PSMD14 PSMD2 PSMD6 PTK2 PTRH2 PUS7 QTMAN R3HDM1 R3HDM2 RAB3GAP2 RAD51B RALY
RANBP17 RBM4 RERE RFX3 RGS6 RMND1 RNF150 RNF24 RNF38 RNFT2 ROCK1 ROCK2 RPL37 RPLP2 RPN2 RPS29 RPS6KB1 RPTOR RSBN1L RTF2 RTN4RL1 RUNX1 SAE1 SAP30BP SBF2
SCAF1 SCAF8 SCAMP3 SCUBE2 SCYL2 SDC1 SELENBP1 SETD3 SF3B2 SFXN5 SH3BGRL SHLD2 SHTN1 SIDT1 SIPA1L1 SIPA1L3 SKA2 SLC25A29 SLC38A2 SLC4A7 SLF1 SMAD3 SMC4 SMG9 SMURF2
SMYD3 SNAPC3 SNF8 SNRNP200 SNRNP40 SNX24 SOD2 SPOP SPTAN1 SQLE SRPK1 SSR2 ST3GAL1 STAM2 STARD10 STRBP STT3B STYXL1 SUPT3H SYT1 SZRD1 TAC4 TAF15 TANC2 TANGO6
TBC1D16 TBCD TCF25 TCP1 TEX14 THSD4 TMED10 TMEM123 TMEM178B TMOD3 TMPO TMTC2 TMTC3 TMX1 TNPO2 TNRC6A TOP1 TOP2B TRA2B TRAM1 TRAPPC1 TRAPPC12 TRAPPC8 TRIM33 TRIM44
TRMT2B TRRAP TSC22D1 TSEN2 TSG101 TSPAN15 TTF2 TUBB4B TUBD1 TUFM TULP4 TYW1B UBAP2 UBB UBE2B UBE2K UBE2M UBL4A UGCG UNC45A URB1 USP14 USP24 USP3 USP32
USP7 UTP4 VCP VPS13B VTI1A WAPL WDR20 WDR36 WWC1 WWOX XPO1 XPOT YAP1 YEATS2 YLPM1 ZBTB1 ZBTB35 ZCCHC17 ZFAND3 ZNF638 ZNF804B ZNRF3 ZSWIM6 ZXDC ZZEF1
